Perindopril (erbumine)_C32
Homo sapiens, Harmonizome dataset Tahoe Therapeutics Tahoe 100M Perturbation Atlas

Perindopril (erbumine) perturbation in C32 cell line (Tahoe Therapeutics)

Set type: drug perturbation
Association: gene-drug perturbation associations by differential expression of gene following drug perturbation
Measurement: gene expression by RNA-seq

Increased expression (100):
FN1 FMN1 MDM2 KDM3A MKLN1 APP SRPK2 CDC73 KMT2E NAV2 NPAS2 ABL2 COL19A1 NEDD4L IFRD1 MRTFA COG5 ACSL3 RBM33 VCL EPS8 DENND1A DSCAM DCBLD2 GPC6
TPR PTK2 BRAF PTPRJ DYRK1A LUC7L2 RHEB FRMD5 CTNNA1 NEK7 DST WWTR1 SLC5A3 CUL3 ITPR2 CUX1 NAMPT CNOT4 PTCHD4 NPM1 RLF EHBP1 ARIH1 PUM2 TMTC2
RAD21 BIRC2 NHSL1 PAX3 HMCN1 SIPA1L1 SPAG9 NIPBL RERE IL1RAP SBF2 WDR43 PEAK1 GSK3B ZC3H11A TBL1XR1 EBF1 PALM2AKAP2 HIF1A ZFAND3 PTPRG PUM1 RAB7A ANKRD11 IVNS1ABP
HIVEP2 MAGI2 PFKFB4 TNRC6B TPD52 EXOC4 VMP1 TNNC1 PI15 CUL1 BHLHE40 ATF6 LPP KMT2C ARL6IP1 FUS ANKRD17 SEMA3A ANO6 CAMK2D TAS2R14 CAMSAP2 HBP1 RBM39 NFKBIZ

Decreased expression (100):
- GAPDH (glyceraldehyde-3-phosphate dehydrogenase)
- HSP90B1 (heat shock protein 90 beta family member 1)
- VIM (vimentin)
- MT2A (metallothionein 2A)
- TMSB10 (thymosin beta 10)
- HILPDA (hypoxia inducible lipid droplet associated)
- S100A6 (S100 calcium binding protein A6)
- PDIA4 (protein disulfide isomerase family A member 4)
- RBPJ (recombination signal binding protein for immunoglobulin kappa J region)
- IMMP2L (inner mitochondrial membrane peptidase subunit 2)
- TANC2 (tetratricopeptide repeat, ankyrin repeat and coiled-coil containing 2)
- PITPNC1 (phosphatidylinositol transfer protein cytoplasmic 1)
- P4HB (prolyl 4-hydroxylase subunit beta)
- IGFBP5 (insulin like growth factor binding protein 5)
- HLA-B (major histocompatibility complex, class I, B)
- NLGN1 (neuroligin 1)
- TAGLN2 (transgelin 2)
- PDIA3 (protein disulfide isomerase family A member 3)
- HIVEP3 (HIVEP zinc finger 3)
- PLIN2 (perilipin 2)
- PTMA (prothymosin alpha)
- INSIG1 (insulin induced gene 1)
- CTTNBP2 (cortactin binding protein 2)
- LGALS3 (galectin 3)
- LOC112694756 (uncharaterized LOC112694756)
- AKAP12 (A-kinase anchoring protein 12)
- IFI6 (interferon alpha inducible protein 6)
- POTEF (POTE ankyrin domain family member F)
- RNF150 (ring finger protein 150)
- CYB5R3 (cytochrome b5 reductase 3)
- PHLDA1 (pleckstrin homology like domain family A member 1)
- NDRG1 (N-myc downstream regulated 1)
- TRIM2 (tripartite motif containing 2)
- LEF1 (lymphoid enhancer binding factor 1)
- FOSL1 (FOS like 1, AP-1 transcription factor subunit)
- HSP90AB1 (heat shock protein 90 alpha family class B member 1)
- S100A10 (S100 calcium binding protein A10)
- MT1X (metallothionein 1X)
- CD74 (CD74 molecule)
- IFITM1 (interferon induced transmembrane protein 1)
- FTL (ferritin light chain)
- RNF24 (ring finger protein 24)
- PTMS (parathymosin)
- PFN1 (profilin 1)
- UBR5 (ubiquitin protein ligase E3 component n-recognin 5)
- CAV1 (caveolin 1)
- IFITM3 (interferon induced transmembrane protein 3)
- KTN1 (kinectin 1)
- CABIN1 (calcineurin binding protein 1)
- SPARC (secreted protein acidic and cysteine rich)
- BABAM2 (BRISC and BRCA1 A complex member 2)
- ZNF704 (zinc finger protein 704)
- B2M (beta-2-microglobulin)
- ATP2B1 (ATPase plasma membrane Ca2+ transporting 1)
- CLEC1B (C-type lectin domain family 1 member B)
- CHSY1 (chondroitin sulfate synthase 1)
- S100A9 (S100 calcium binding protein A9)
- PCDH7 (protocadherin 7)
- PLOD2 (procollagen-lysine,2-oxoglutarate 5-dioxygenase 2)
- FRMD4A (FERM domain containing 4A)
- RPS19 (ribosomal protein S19)
- ENO1 (enolase 1)
- SSBP3 (single stranded DNA binding protein 3)
- VDAC1 (voltage dependent anion channel 1)
- NUCKS1 (nuclear casein kinase and cyclin dependent kinase substrate 1)
- PHF21A (PHD finger protein 21A)
- RFX7 (regulatory factor X7)
- CALR (calreticulin)
- SERPINA3 (serpin family A member 3)
- PAFAH1B1 (platelet activating factor acetylhydrolase 1b regulatory subunit 1)
- GNAS (GNAS complex locus)
- RBMS3 (RNA binding motif single stranded interacting protein 3)
- HMGA1 (high mobility group AT-hook 1)
- PRELID2 (PRELI domain containing 2)
- GPRC5A (G protein-coupled receptor class C group 5 member A)
- PABPC1 (poly(A) binding protein cytoplasmic 1)
- ATP1A4 (ATPase Na+/K+ transporting subunit alpha 4)
- CHD1L (chromodomain helicase DNA binding protein 1 like)
- OXR1 (oxidation resistance 1)
- TNFRSF19 (TNF receptor superfamily member 19)
- RPS12 (ribosomal protein S12)
- MAML3 (mastermind like transcriptional coactivator 3)
- PDK3 (pyruvate dehydrogenase kinase 3)
- MEF2C (myocyte enhancer factor 2C)
- ENO2 (enolase 2)
- RPLP1 (ribosomal protein lateral stalk subunit P1)
- CSNK1E (casein kinase 1 epsilon)
- TIMP3 (TIMP metallopeptidase inhibitor 3)
- ITGB3 (integrin subunit beta 3)
- RPLP2 (ribosomal protein lateral stalk subunit P2)
- RPL35A (ribosomal protein L35a)
- RPL37A (ribosomal protein L37a)
- CALM1 (calmodulin 1)
- CYGB (cytoglobin)
- VGF (VGF nerve growth factor inducible)
- AGTPBP1 (ATP/GTP binding carboxypeptidase 1)
- LGALS1 (galectin 1)
- TPI1 (triosephosphate isomerase 1)
- PLOD1 (procollagen-lysine,2-oxoglutarate 5-dioxygenase 1)
- TAX1BP1 (Tax1 binding protein 1)
